# Cell-essential genes in MFM-223

Organism: Homo sapiens
Source: BioGRID ORCS
Library: Human CRISPR Library v.1.1 (CRISPRn, knockout, Cas9)
Format: Pool, negative selection
Genes scored: 17995
Analysis: BAGEL
Hit criterion: Score.1 (Bayes Factor) > 0.0
Study: Behan FM (2019), PMID 30971826

Genes with a Scaled Bayesian Factor (BF) greater than 0 were identified as fitness genes (hits) for this cell line in this CRISPR screen. The modified BAGEL analysis computed gene-level BFs by the sgRNAs by averaging them instead of summing them. A 5% FDR threshold was used.

Hits (1774):
RGPD6, RBX1, RASA4, RANGAP1, RAN, RAD51, PSMB6, PSMB4, PSMA1, PRPF38A, PRPF19, PRMT5, PRMT1, PPWD1, PPIL2, POTEM, POLR2K, POLR2A, POLD1, PLK4, PLK1, PHB2, PHB1, PAFAH1B1, ORC6,
NUP85, NPIPA5, NOP58, NEDD1, NCBP1, NARS1, NAPA, MAT2A, MAD2L1, LYRM4, LSM3, LONP1, KIF23, KIF11, IMP3, IARS1, HSPA8, H2BC21, H2BC9, HAUS3, HAUS1, GTPBP4, GTF2E1, GINS1, FGFR2,
FAM86B1, ERH, EIF4A3, EIF3F, EIF1AX, DTYMK, DHDDS, DDX54, CLP1, CKAP5, CDK9, CDC27, CDC23, CCT4, CCND1, CCNB1, BIRC5, BCL2L2-PABPN1, ATP6V1B2, ATP6V0D1, ARL2, ABCE1, YRDC, YARS1, XRN2,
WEE1, WDR77, WDR33, VCP, UBL5, TXNL4B, POLR1F, TOP3A, THAP5, SUMO2, SSU72, SRSF3, SRSF2, SRP19, SPC24, SOD1, SNRPG, SNRPF, SNRPE, SNRPD3, SNRNP200, SMU1, SMNDC1, SMC4, SLU7,
SF3B5, SF3B3, SF3B6, SF1, SAE1, RUVBL2, RTF2, RPS28, RPS23, RPS20, RPS18, RPS16, RPS15A, RPS14, RPS12, RPL34, RPL3, RPL17, RPL15, RPL11, RHEB, ERCC3, RPL26, UTP6, MFAP1,
SRSF7, RPL30, RPA3, LSM2, EFTUD2, LSM5, RPL8, RPS21, PFDN6, PRELID3B, RPL6, H2BC3, SNW1, CIAO2B, GPX4, GINS2, CDK1, HSPA9, AURKB, TRAPPC3, COPS5, RCC1, PSMC3, ECD, DDX47,
ACTL6A, COPB1, ATP6V0C, CCT8, EXOSC4, EEF2, RPS19, PTAR1, PSMB3, ARMC7, LARS1, DTL, ANAPC10, MCM7, UBR4, SLC7A5, CSNK1A1, NSA2, PCNA, CSE1L, POLR2G, SRBD1, RPA1, CIAO3, SNRNP25,
RPS4X, SRSF1, CENPK, VPS28, RPL18A, SPC25, SDAD1, EIF2B3, XAB2, CDC7, INTS11, MARS2, RFC4, RFC5, CRNKL1, CSNK2A1, TBCB, HAUS4, KCMF1, MVD, TTC27, RBBP4, NAA15, SBDS, POLR2D,
NAA20, HJURP, GTF3C5, ACTR1A, PUF60, LUC7L3, TRAPPC1, TRNT1, WDHD1, LSM11, CARS1, RBMX, ISCU, CPSF2, DKC1, H2BC15, SKIC8, RPL38, TUBGCP4, CFAP298, NUP50, MARS1, TOP2A, EPRS1, SPDL1,
CPSF3, PSMA5, CENPM, CCT6A, TPX2, VPS25, TIMM13, PRPF8, INTS6, GYPE, MCM3AP, PRPF4, TOMM22, TICRR, FNTB, SENP6, HNRNPL, ERCC2, FIP1L1, UFD1, SNRPB, ARIH1, PSMB5, POLR2E, GMPPB,
PSMD6, POLR2B, NUP43, MAK16, UBE2I, MCM5, BUB3, SYMPK, NIP7, RPS11, USP39, TUBB, KARS1, RRM1, POLR2F, PHGR1, NCBP2, TPRKB, RPL13, CDC5L, CSNK2B, ELOC, TONSL, GEMIN5, RPF2,
SNRPD2, CAPZB, RPLP1, NUTF2, DIMT1, TRAPPC8, PPP4C, TAF1C, NAT10, GSPT1, TBC1D20, METTL16, RFC3, NUBP1, DAP3, TRMT112, TSLIG1, PRELID1, BCAS2, HMGCS1, RPS3, PSMB2, RPS13, IPO11, RPL32,
POLR2C, DDX20, SSRP1, DHX9, EIF3B, POLR2H, RPS15, RPL12, C12orf75, EIF4E, AARS1, NCAPG, RAD17, ZPR1, U2SURP, EIF3A, ELAC2, USP17L5, THG1L, PSMA2, SARS1, PTPN11, PAM16, CDC20, PPP1R8,
GUK1, OGT, ANAPC1, TM9SF3, NAA38, UFC1, HEATR1, ETF1, WDR75, RACK1, MEPCE, POLR3B, KAT8, MTREX, NUP160, DARS1, MPDU1, ALG1L1P, RPL5, RPL23, VARS1, MCM6, CTDP1, ALG1, SART3,
YKT6, GMPS, CIAO1, SNRPA1, KIF18A, POLD3, NAPG, XRCC3, EIF1, H2BC4, EIF2B5, TXNL4A, MRPL10, POLA2, RPL31, LTO1, RRP12, RAD1, PSMA7, SS18L2, EXOSC2, INTS15, PSMD13, GPN2, FARSB,
POLR3K, STX18, EXOSC9, PSMC4, RFK, ALYREF, DNAJC19, ACIN1, DYNC1I2, LGALS9C, THOC5, ATR, DDX56, DNAJA3, WDR1, TRAPPC11, PNPT1, RPS6, SEM1, SNAPC3, RRS1, TBCD, PPIL4, TSG101, EIF3D,
DAD1, NUP88, COPS8, SF3A3, QARS1, SEH1L, RPS7, KPNB1, MMS22L, NSF, RPS8, RRN3, SNF8, RTCB, COPS2, LCE1E, GGPS1, GFPT1, BCL2L1, FNBP4, TP53RK, PGD, HMGN5, MICOS10, SCFD1,
PPIL1, DHX37, FAM50A, MRPL17, CFAP20, GBF1, CHMP2A, SMC5, RPL13A, RCL1, UROD, PITRM1, H2BC11, COPS6, GAK, CENPN, CDT1, DPM2, POLR2L, POLR3F, NDC80, COPA, TIMM9, BUB1, USP10,
DBR1, EIF2S3, TSR2, TFIP11, DBF4, CDC26, NPLOC4, CRCP, NUDT21, RAB18, SF3B4, RPL19, CDC123, MRPS18C, HAUS7, ABCB7, DR1, SPCS3, TUBG1, EIF5A, PRKRA, PWP2, CDK11A, EXOSC6, NUP155,
RAE1, SRP9, GTF3C3, ZCCHC9, NSMCE4A, DPH3, TMED10, DHX16, DDB1, DNAJC17, RPL36, GEMIN6, PSMB7, PDPK1, ANKLE2, DUT, TOP1, TTC1, GRPEL1, NUDC, RPL10A, IMP4, RABGGTB, INTS7, NUP93,
RPL7A, PRIM1, POLE, MRPL47, IGBP1, ARCN1, PFDN2, NUF2, NHLRC2, LSM7, MAD2L2, PGK1, RPAP1, CSTF3, CENPA, NSL1, RPS5, CCT2, EIF3I, RPL24, SRP68, TUT1, TRIAP1, COPS4, CDC42,
AHCTF1, SAMM50, RMI1, CTNNBL1, TNPO3, CCT7, POMP, SPOUT1, CHCHD4, SRP54, KDM8, VPS37A, HAUS6, EIF2B4, DDX59, VPS50, PRPF38B, CCNK, GRB2, SMARCE1, WFDC9, THOC7, PCBP2, POLD2, SIN3A,
PABPN1, POLR1C, MTOR, CINP, COG8, MMS19, ECT2, GPN1, TXN, GTF2A2, CENPC, SDE2, THOC2, NOP10, H2AC14, SNRPD1, UBE2L3, BYSL, TRNAU1AP, NPAT, UBB, ZNG1C, PPAN, RPL22, AFG3L2,
GPS1, SPPL3, RSL1D1, UTP15, RNF113A, ENY2, GINS4, NOC2L, MCM4, U2AF1, FECH, SACM1L, POP1, MDN1, URB2, CHMP7, SNUPN, MRPS5, PCID2, ALDOA, CD46, NUCLEOLIN, OSGEP, METTL14, BNIP1,
ORC1, SNRNP40, KIF14, POLR3C, BRF1, CDIPT, LSM4, UXT, CHAF1B, CCNL1, SEC13, TINF2, RTRAF, CDC45, PDCD6IP, IFITM3, WDR70, UBA2, RPL27A, TUBGCP2, GGTLC2, CLNS1A, EFL1, NGDN, POP4,
LIN9, DCLRE1B, NUP98, DNM2, TRAPPC5, UBTF, TUFM, FSAF1, SRRT, PTTG1, CDC73, UBA52, RPSA, NUS1, CCDC59, SYF2, DNM1L, BRPF1, DHFR, SKA1, HMHB1, VCY, H2BC7, NCAPH, EEF1A1,
MRPL16, PSMG3, RBM14, TFRC, PPP1R11, RPL7, PSMA6, URI1, DHX15, PDRG1, EXOSC3, PPIAL4G, AZIN1, RNPS1, RPL18, INTS1, CMPK1, UPF2, LAMTOR3, XRCC5, EIF2B2, GARS1, GTF2B, WDR43, DCTN3,
729574, C9orf78, LIN52, PIGY, HEATR3, HNRNPK, METTL3, BMS1, UBA5, NELFCD, HIGD2A, SNRNP70, ILF3, UTP20, PGAM4, CWC22, ZBTB11, WARS1, DNAAF10, PREB, AP2S1, RAD51D, INTS4, TRAPPC2L, RPP21,
CLTC, PISD, GNL3, RPLP2, RBBP6, SEC61G, EIF2S2, CDK7, COG1, FOXA1, WDR25, ELOB, HSCB, PLRG1, RAB1A, GEMIN7, INCENP, HAUS8, SRSF6, CLASRP, LAGE3, YJU2, ARPP19, RPL35, RPL37A,
EWSR1, SLC16A1, EXOSC7, MED11, TIMELESS, RPTOR, PCBP1, ANAPC2, COPZ1, DDX21, THOC1, NOL6, SMG1, RPL7L1, TOMM40, PPP1CB, H3C14, YPEL5, KANSL3, TARS1, HSPE1, NOP16, FAAP24, INTS12, POT1,
ANAPC5, AIRIM, RACGAP1, ANKRD36, INTS2, RNF168, NOL9, ATP6V1E1, HAUS5, TTI1, TEFM, CPSF6, RBM48, DYNC1H1, RIOK1, U2AF2, SFPQ, PPIE, RNF20, SMC2, THOC6, RPA2, GPAA1, NDOR1, NOP56,
BUD23, UBA1, PPA1, DNAJC8, ZNF83, MFN2, STRAP, RPL27, PIK3CA, UTP18, NOP14, MAX, MZT1, DDX39B, PSMD14, NELFB, GOLGA6A, HINFP, PIGC, ATP6V1H, OIP5, PPP1R15B, PSMB1, KRTAP5-10, TARDBP,
EEF1G, BUB1B, VMP1, MATR3, SMARCB1, AKR1B15, ATP6V1D, EIF2S1, ALG2, OPA1, TRMT10C, POLR1G, YAE1, LAS1L, RINT1, MRPL37, PMF1-BGLAP, NSMCE3, NMD3, DENR, TUBA1C, POLE2, H2BC5, H2AC16, CTC1,
WAC, H3C13, EIF3M, SNRNP27, DSTN, FDX2, NIFK, PFDN1, MTBP, USP37, SKP2, PSMA4, SLC4A7, DHPS, RPP14, EIF3J, PSMD3, SRP72, ALG14, PYROXD1, RIOK2, PIK3R4, HNRNPF, LCE1A, CCNA2,
UBE2G2, RPIA, CENPW, CENPI, RFC2, MCPH1, ATXN10, EXOSC8, ISG20L2, GTF2E2, EIF6, STEEP1, HMGCR, PHAX, CTCF, RPS9, PUM2, LARP7, MRPL41, FANCI, RPS27A, SUZ12, MRPS25, DYNLRB1, EXT2,
CSTF1, BRD8, POP7, FAM133B, PRCC, SHQ1, DNMT1, ADSL, PRPF39, CIAPIN1, DDX18, AARS2, NVL, PWP1, NLE1, PGS1, LDHA, SPCS2, ZNF143, NRF1, NUP214, RNPC3, H2AJ, MASTL, GTF2F1,
HARS1, CMTR1, SAP18, PPP2R1A, RHEBL1, RPEL1, CHAF1A, PSMC6, PES1, WDR46, DDOST, NUP133, MRPS2, AFG2B, MED28, INTS5, SMG6, SRCAP, TERF1, ORC4, PGAP2, ZNF69, MRPL34, RNGTT, TRA2B,
FAR2, SAP30BP, CCT3, ANAPC11, DHX36, CCT5, EXOC8, CETN3, THOC3, FDPS, RPL23A, RIC1, NUBP2, BIRC6, TAF1, ARFRP1, ANAPC4, PTBP1, WDR83, WDR18, DEFA4, TAF6, CHMP5, EIF5, SPRTN,
SMC6, NARS2, EIF3G, KRTAP5-6, MRPS21, XRCC2, MCM3, WDR12, INTS3, GTF2H1, CCDC12, MCRS1, GTF3C4, NOL10, HNRNPM, CBLL1, RUVBL1, STK3, TIMM10, SLC25A38, RMP64, MED6, SUPV3L1, LCE2C, FLII,
SCGB1C1, RNMT, NKAPD1, CDC37, GRWD1, TAF1B, CDC16, NAA10, RPP30, EAPP, XPO1, ZBTB35, SPATA4, POTEG, MRPS28, WDR5, TAF2, ICE1, ZC3H3, NAF1, ZCRB1, PDCD7, YBX1, TRRAP, GTF3C2,
BBS5, MCM2, YTHDC1, MPHOSPH10, SF3A1, TAF1A, TBX3, ATP2A2, SF3A2, ISY1, ZFC3H1, GTF3C1, TOR1AIP2, PKM, THAP1, ATRIP, MRPL36, SHLD2, NOP53, EEF1B2, SYS1, SRF, TEX10, CIT, CEBPZ,
UBE2V1, RRM2, PGAM1, NAE1, SNAPC1, COG3, HEXIM1, PTGES3, NAMPT, BNIP3, DDX10, ABT1, HYPK, DDX49, MRPL46, ESS2, PTPN23, CNOT1, EIF3E, DDX39A, BUD31, MRPL48, PNO1, CENPQ, H2BC26,
EXOC2, MRPS6, AQR, DDX41, ISYNA1, CAPZA2, TPR, MED20, RPP38, FAM204A, KANSL2, H2AC17, MRPS9, BDP1, NHP2, KRR1, MED14, API5, RNF8, PPCS, CCDC106, PSTK, PMPCA, RPL14, PAK1IP1,
DNAJC7, DIAPH3, WDR82, MRPL57, EXOC1, GCLC, COG7, TTF1, RRP9, YY1, ATP1A1, MTA3, GOSR2, ZNG1A, CDC40, ILF2, LTV1, SLC35B2, STN1, EIF5AL1, CHORDC1, PPP1R7, ACTR8, SNRNP35, CENPT,
G3BP1, BMI1, ORC2, SUDS3, GET1, SFSWAP, KRAS, TCOF1, ACTR6, NEDD8, POLR2I, CEP85, SRSF10, DHFR2, MAEA, NCAPG2, MRPS10, COX17, WNK1, RARS1, NOL12, PRAC1, LEMD2, FEN1, TAS2R46,
LGSN, TUBGCP6, PIGW, TOPBP1, DUXA, PSMD2, YARS2, MRPS11, HCFC1, IL9R, TCP1, KCTD9, PIGL, PAF1, TSR1, POLR3E, EXT1, ATP6AP1, SUPT16H, VIRMA, DSCC1, NDUFB3, WDR3, POLR1B, RBMX2,
CDCA8, TARS2, CACTIN, CCDC144A, CDIN1, HDAC3, RBM28, TRIM48, TBL3, MRPL38, MRS2, SPIN3, SLC9B1, DDX1, LSG1, DIS3, TMEM183A, ARGLU1, CHAMP1, RABGGTA, TFB2M, MNAT1, TRAIP, ELF2, RRP7A,
FARS2, ELOF1, MRPL44, HPF1, CFL1, TTC4, LRPPRC, FBL, NKAP, GNB1L, NXT1, DAND5, GNL3L, MRPL23, TMX2, RBM25, GTF2H2C, MED27, DHX38, FBXW11, TMA7, BET1, SLIRP, RAMAC, YWHAE,
DCTN5, STX7, UNC50, NFYA, DMAP1, RDM1, KRTAP5-11, EGR2, LETM2, TOMM20, CCSER1, BARD1, DDX46, TUBGCP5, UQCR10, UQCRH, RPP40, RRP1, BRAT1, CYCS, DPM3, PAXBP1, LSM10, TMTC3, GFER,
ANKRD7, ANKRD49, WDR24, ERVW-1, POTED, COPS3, UBA3, FRA10AC1, BOLA3, MYBBP1A, PRC1, HEPN1, NUP54, SRP14, PRKRIP1, DHX8, SPRYD4, MGAT1, ARID2, COX4I1, CKS2, SASS6, ALG11, SLC35B1, MRPL43,
NRDE2, CDCA5, KNTC1, TRIP12, HAPLN2, GTF2H3, INTS10, DPM1, RAB10, RPL21, PLA2G10, VCX2, TMSB4Y, TMSB4X, AGAP7P, MED31, TCEAL7, ZNF705D, CALM2, HNRNPH1, CTU1, IFNA21, DEXI, LRRC37A3, AASDHPPT,
LYRM7, GAGE12H, RFPL4A, H2AB1, AGAP5, GOLT1B, CYP2C18, SETD1A, MRPL11, RAD51AP1, ISCA1, PPP2R3C, PIGA, PRP4K, DSN1, EIF5B, INTS14, UFL1, CPSF1, H2BC8, SNRPA, TANGO6, CD86, ELMOD2, NDUFC2-KCTD14,
APOBEC4, PSMD7, FMC1-LUC7L2, EXOSC5, COPG1, GLRX3, TTK, SRSF11, C1D, UQCC2, GEN1, MIS12, RBM19, ELP3, AMBRA1, BAP1, EBNA1BP2, HYOU1, RBBP5, PSMC1, SDHC, MRPS26, MRPS35, OCIAD1, PRPF3,
EIF3CL, VPS16, SCNM1, USP17L10, MRPL20, RTEL1, PSMF1, KIF4A, MRPS18A, NUDT12, RHOQ, AFG2A, RPLP0, RAB1B, BOP1, NDUFB9, SREK1IP1, SMARCA5, RPL22L1, UBE2M, H3-4, TCERG1, ZRANB2, VPS18, RBM8A,
PKMYT1, DMXL1, EIF3C, WBP4, AP2M1, FDXR, RPAP2, LAMTOR2, CEP192, CDK12, PARS2, IST1, RPL28, EEF2KMT, JMJD6, TMEM230, SVBP, NOL7, SLIRP-OT1, LCE2A, ATP6V1F, TAF1D, ZWINT, CLSPN, NOC4L,
PRPF6, DDX52, BRF2, MRPL53, BANF1, AKIRIN2, POLA1, KAT6B, TAMM41, RANBP1, SMC3, KTI12, SNRNP48, RAD9A, LCE1F, DPPA3, CCDC7, RPRD1B, UBE2NL, KRTAP4-11, LSM6, SPMIP10, POTEJ, TAS2R50, HUS1,
RETREG1, AURKA, KRTAP5-1, IL18, NAALAD2, MRPL45, AK2, SUMO1, FNTA, HSBP1, SUV39H2, POU5F1, RNASEK, RBM39, ACTR2, MRPL4, CCAR1, ELP5, RGS20, STAM, THAP12, RPE, EIF2A, SLC33A1, TSPAN31,
ZNHIT6, DOHH, GEMIN4, NCAPD3, CENPP, PRDX3, GFM1, BTAF1, MTG2, PYURF, PIGB, PSMD12, FXN, TRAPPC13, ODR4, ZNF91, PTGES3L-AARSD1, UTS2B, ARMCX6, EIF4A1, TSEN15, MKLN1, B4GALT7, ZNF830, PIK3C3,
RPAP3, RB1CC1, ATP5MG, POLR3D, ZMAT5, PRPF40A, POP5, ELP1, SLC2A1, MRPL39, BCLAF1, TBCC, LIG4, PPP4R2, SLC25A26, UTP11, UXS1, CHMP6, TUBA1B, SSX1, UFSP2, DAP, KANSL1, INTS9, COX7B,
LCE2D, ZNF486, WDR73, DCTN2, PAIP1, CD48, CHEK1, ATP5F1A, ORC5, NXF2, POLRMT, MRPS16, CHD4, CWF19L2, NCAPH2, CENPE, TOMM7, LDB1, UGDH, MRE11, DGCR8, TIMM22, SYNCRIP, PRAMEF6, PRPF31,
RBM17, SRPRA, MED22, YIPF5, NELFE, SEPSECS, DYDC1, POM121, EEF1E1, RPN1, NUP153, HGS, H2BC6, PPP1R2, ZNF302, PRAMEF5, MBD2, WASL, ATP5PB, ALG10, OSBP, RNF24, MED19, WARS2, ZNF559,
MTFMT, NUMA1, NMI, ELP4, ZNF620, MMP10, TINAG, H2BC13, FARSA, SEC61A1, SSX4, PIGK, PRPF18, TBCE, MTX2, ACTR3C, GLMN, HMGN1, RCN2, GTF2H2, ZNF124, LIAS, LGALS9, SRRM1, PIGH,
PPIA, PSMD1, GTF2H4, SLC35E1, CWH43, VTA1, PA2G4, ISY1-RAB43, DEFB4A, PMPCB, ZNF587B, ADSS2, IER3IP1, LYRM2, METTL23, MANF, SGO1, LRRC1, PSMD8, GPATCH8, AHCY, RFT1, RAD51C, RPL35A, FASTKD2,
VCF2, VPS52, ARF4, SRSF5, RBBP8, FKBPL, DDX23, RAB28, ATP5F1D, APPBP2, POTEE, PI4KA, URB1, MRPS12, BAG4, GABPA, MED30, C2orf15, AK6, METTL17, ATP5PD, RAC1, FCER1A, ARPC2, CHCHD3,
NDUFAB1, LUZP6, DCLRE1A, RPL10, USPL1, COMMD6, GTF2I, DCAF15, TYW2, HMGB3, MRPS27, MRPS23, ESCO2, CHERP, PCGF1, LARP1, ADPRM, UBE2T, MRPL28, TTF2, PRR30, PNN, TAF4B, YTHDF2, USP9X,
NGRN, ATG3, SARNP, MRPS33, CFAP97D1, BACC1, SRPRB, MRPL13, UAP1, MRPS7, MRPS17, TGS1, GEMIN8, FTH1, C4orf51, SEPHS2, KIAA0825, UBAP1, EFCAB14, AUP1, PARP3, PMM2, SSX2, DCTN6, INO80,
GINS3, SMS, FEZF1, ARHGAP26, ALG10B, TAF10, CRBN, DDX27, WDR36, SLC7A1, KPNA4, PCNP, SUPT4H1, FBXO25, CTDNEP1, GAPDH, RFPL4AL1, TBK1, BRD4, ZNF765, MT1E, PLEKHG4, TAF7, VHL, CFAP96,
DIDO1, PGGT1B, DEF8, GTF3A, SUGT1, CCNT2, HIBCH, GABARAP, ZFP14, TMEM134, DNAJC11, NUFIP1, XPNPEP3, SBNO1, TELO2, NOLC1, UBE2H, SYT4, ZNHIT3, XPO5, TRMT6, UBA6, LCN2, AATF, SNAP23,
TRIT1, RARS2, PNISR, NDUFV2, TBC1D3F, ACTB, SF3B2, GSK3B, VARS2, STIMATE, NIPAL2, TIMM23, PELP1, NUP205, SRFBP1, SNAPC2, MUL1, HNRNPA1, CCDC86, MRTO4, FCF1, AP1S2, MTPAP, SUPT5H, BLTP1,
C5orf15, PIGP, UTP25, DEFB107B, HNRNPC, ABRAXAS2, PDHA1, TTI2, PCF11, SARS2, DHX30, SKP1, SPATA31A3, IMPDH1, PALS1, BSPH1, VBP1, COPE, PHF8, CFAP36, FGG, RNF144B, NSMCE1, HUWE1, IK,
DEFB103B, TMA16, NAA16, MCL1, CD4, PSMD4, VPS13D, PDS5B, ARHGAP11B, MPI, ATP5MGL, MUC20, ATG9A, DAZAP1, GNG11, S100A7A, POLR1H, ZSCAN18, ZNF614, TLK2, CCDC82, ZFAND5, CDK4, SPRR1B

Cells: MFM-223 (Mammary Gland Tumor Cell Line)
Setup: Timecourse, 14 Days
Phenotype: cell proliferation
